Organism: Homo sapiens
Source: PTMsigDB
Category: sites that change under a drug in P100 assays

Proteins with sites that go up (77):
- A9Z1X7: S778 up
- AFAP1 (actin filament associated protein 1): S548 up
- AHDC1 (AT-hook DNA binding motif containing 1): S846 up; S849 up
- ALYREF (Aly/REF export factor): S8 up
- ARHGEF17 (Rho guanine nucleotide exchange factor 17): S546 up
- ARHGEF5 (Rho guanine nucleotide exchange factor 5): S11 up
- ASAP3 (ArfGAP with SH3 domain, ankyrin repeat and PH domain 3): S286 up
- ASF1B (anti-silencing function 1B histone chaperone): S198 up
- BCLAF1 (BCL2 associated transcription factor 1): S268 up
- BCLAF3 (BCLAF1 and THRAP3 family member 3): S15 up
- C11orf58 (chromosome 11 open reading frame 58): S17 up
- CARHSP1 (calcium regulated heat stable protein 1): S30 up
- CBX8 (chromobox 8): S256 up
- CDCA3 (cell division cycle associated 3): S29 up
- CHAMP1 (chromosome alignment maintaining phosphoprotein 1): S476 up
- CHD1 (chromodomain helicase DNA binding protein 1): S1688 up
- CTNND1 (catenin delta 1): T310 up
- DAP (death associated protein): S51 up
- EIF2AK2 (eukaryotic translation initiation factor 2 alpha kinase 2): S83 up
- EIF3F (eukaryotic translation initiation factor 3 subunit F): S258 up
- EIF4G1 (eukaryotic translation initiation factor 4 gamma 1): S1092 up
- EMD (emerin): S171 up
- FAM111A (FAM111 trypsin like peptidase A): S62 up
- GAPVD1 (GTPase activating protein and VPS9 domains 1): S466 up
- GLI2 (GLI family zinc finger 2): S970 up
- HMGA1 (high mobility group AT-hook 1): S44 up
- HSPB1 (heat shock protein family B (small) member 1): S78 up
- HTATSF1 (HIV-1 Tat specific factor 1): S481 up
- IWS1 (interacts with SUPT6H, CTD assembly factor 1): S720 up
- KLF2 (KLF transcription factor 2): S248 up; T244 up
- LARP1 (La ribonucleoprotein 1, translational regulator): S548 up
- LDB1 (LIM domain binding 1): S302 up
- LMNB1 (lamin B1): S23 up
- LRRFIP2 (LRR binding FLII interacting protein 2): S320 up
- MARK3 (microtubule affinity regulating kinase 3): S419 up
- MCM6 (minichromosome maintenance complex component 6): S13 up
- MTDH (metadherin): S298 up
- MZT2B (mitotic spindle organizing protein 2B): S152 up
- NCKAP5 (NCK associated protein 5): S1156 up
- NCOA3 (nuclear receptor coactivator 3): S857 up
- NHSL1 (NHS like 1): S1089 up
- NOP56 (NOP56 ribonucleoprotein): S520 up
- O15320: S635 up
- OSBPL3 (oxysterol binding protein like 3): S16 up
- PAK4 (p21 (RAC1) activated kinase 4): S181 up
- PCBP1 (poly(rC) binding protein 1): Y183 up
- PCM1 (pericentriolar material 1): S93 up
- PDCD11 (programmed cell death 11): S1360 up
- PLEC (plectin): S21 up; S4382 up; S4626 up
- POLA1 (DNA polymerase alpha 1, catalytic subunit): S186 up
- POLDIP3 (DNA polymerase delta interacting protein 3): S127 up
- PPP1R35 (protein phosphatase 1 regulatory subunit 35): S52 up
- PRAG1 (PEAK1 related, kinase-activating pseudokinase 1): S696 up
- PUM1 (pumilio RNA binding family member 1): S209 up
- RANBP2 (RAN binding protein 2): S1443 up
- RBM15B (RNA binding motif protein 15B): S562 up
- RBMX (RNA binding motif protein X-linked): S88 up
- RGPD3 (RANBP2 like and GRIP domain containing 3): T1475 up
- RPLP1 (ribosomal protein lateral stalk subunit P1): S104 up
- RSL1D1 (ribosomal L1 domain containing 1): S361 up
- SERBP1 (SERPINE1 mRNA binding protein 1): S330 up
- SIPA1L1 (signal induced proliferation associated 1 like 1): S1127 up
- SRSF11 (serine and arginine rich splicing factor 11): S207 up
- STK10 (serine/threonine kinase 10): T952 up
- THRAP3 (thyroid hormone receptor associated protein 3): S248 up
- TLE1 (TLE family member 1, transcriptional corepressor): S286 up
- TOM1L2 (target of myb1 like 2 membrane trafficking protein): S479 up
- TOP2B (DNA topoisomerase II beta): S1581 up
- TP53BP1 (tumor protein p53 binding protein 1): T1672 up
- TPD52L2 (TPD52 like 2): S96 up
- UBL7 (ubiquitin like 7): S230 up
- WIZ (WIZ zinc finger): S1017 up
- ZCCHC24 (zinc finger CCHC-type containing 24): S65 up
- ZFP36 (ZFP36 zinc finger CCCH-type): S186 up
- ZFYVE19 (zinc finger FYVE-type containing 19): S354 up
- ZNF638 (zinc finger protein 638): S605 up
- ZNHIT6 (zinc finger HIT-type containing 6): S25 up

Proteins with sites that go down (56):
- PRP4K (pre-mRNA processing factor kinase PRP4K): Y849 down
- BRIP1 (BRCA1 interacting DNA helicase 1): S1237 down
- CEP170 (centrosomal protein 170): S446 down
- AHSG (alpha 2-HS glycoprotein): S138 down
- PHF6 (PHD finger protein 6): S155 down
- PTDSS1 (phosphatidylserine synthase 1): S442 down
- SRRM1 (serine and arginine repetitive matrix 1): S874 down
- CASP8AP2 (caspase 8 associated protein 2): S168 down
- SHROOM2 (shroom family member 2): S974 down
- WAPL (WAPL cohesin release factor): S221 down
- SETD2 (SET domain containing 2, histone lysine methyltransferase): T2056 down
- CRTC3 (CREB regulated transcription coactivator 3): S62 down
- CCNT2 (cyclin T2): S480 down
- ASAP1 (ArfGAP with SH3 domain, ankyrin repeat and PH domain 1): S1041 down
- EDC3 (enhancer of mRNA decapping 3): S161 down
- RPS6KA6 (ribosomal protein S6 kinase A6): S232 down
- UBTF (upstream binding transcription factor): S389 down
- WDR43 (WD repeat domain 43): S431 down
- CSPP1 (centrosome and spindle pole associated protein 1): S920 down; S459 down
- ULK1 (unc-51 like autophagy activating kinase 1): S556 down
- EIF3B (eukaryotic translation initiation factor 3 subunit B): S119 down
- UBAP2L (ubiquitin associated protein 2 like): S609 down
- IRS1 (insulin receptor substrate 1): S636 down
- RPS6 (ribosomal protein S6): S236 down
- PRPSAP1 (phosphoribosyl pyrophosphate synthetase associated protein 1): S177 down
- HSP90AB1 (heat shock protein 90 alpha family class B member 1): S255 down
- DOCK7 (dedicator of cytokinesis 7): S929 down
- MARCKSL1 (MARCKS like 1): S36 down
- PPHLN1 (periphilin 1): S205 down
- P12763: S323 down
- HNRNPA2B1 (heterogeneous nuclear ribonucleoprotein A2/B1): S201 down
- MAZ (MYC associated zinc finger protein): S302 down
- MYBBP1A (MYB binding protein 1a): S1186 down
- RPS6KA3 (ribosomal protein S6 kinase A3): S227 down
- LIMA1 (LIM domain and actin binding 1): S15 down
- PACS2 (phosphofurin acidic cluster sorting protein 2): S453 down
- RANBP10 (RAN binding protein 10): S386 down
- PKP3 (plakophilin 3): S95 down
- CTPS1 (CTP synthase 1): S562 down
- EIF4ENIF1 (eukaryotic translation initiation factor 4E nuclear import factor 1): S951 down; S670 down
- DDX46 (DEAD-box helicase 46): S804 down
- HDLBP (high density lipoprotein binding protein): S31 down
- MISP (mitotic spindle positioning): S394 down; S78 down
- SH3RF3 (SH3 domain containing ring finger 3): S381 down
- CDK16 (cyclin dependent kinase 16): S153 down
- CNOT12 (CCR4-NOT transcription complex subunit 12): S672 down
- H1-10 (H1.10 linker histone): S31 down
- AFDN (afadin, adherens junction formation factor): S1799 down
- HUWE1 (HECT, UBA and WWE domain containing E3 ubiquitin protein ligase 1): S1084 down
- HAPSTR1 (HUWE1 associated protein modifying stress responses): S212 down
- MGMT (O-6-methylguanine-DNA methyltransferase): S201 down
- RUNX1 (RUNX family transcription factor 1): S212 down
- PHC3 (polyhomeotic homolog 3): S842 down
- TBC1D4 (TBC1 domain family member 4): S666 down
- RABGAP1 (RAB GTPase activating protein 1): S42 down
- ITGB4 (integrin subunit beta 4): S1518 down; T1530 down

Proteins with sites that go both ways (2):
- ZC3H18 (zinc finger CCCH-type containing 18): S487 down; S868 up
- AHNAK (AHNAK nucleoprotein): S559 down; S210 up

Signature: UNC-0646
